NTRK1.RAF1 CPC005 A375 24H:BRD-K39520573-001-01-2:10
Homo sapiens, KEA3, L1000FWD kinase drug targets library

Content: genes that change under drugs that target the kinase (L1000)

Genes (468):
A2M, ABL1, ACAT2, ACKR3, ACLY, ACSL3, ACTN1, ADGRF5, ADRB2, AFF1, AGA, AKAP1, AKR1C1, AKR1C2, AKR1C3, ALCAM, ALDH1A2, ALDH2, ALOX5, AMZ2, ANK3, ANKRD11, ANXA1, ANXA4, AOC1,
AP3D1, APOBEC3G, AQP3, ARHGAP29, ARHGDIB, ARHGEF2, ARMCX2, ARPC4, ATOX1, ATP8A1, B3GNT2, BAD, BAX, BAZ1B, BHLHE41, BLOC1S1, BMP2, BNIP3, BTG1, C3, CA12, CADM1, CASP1, CASP7, CBFB,
CCL2, CCND1, CCNG1, CCNG2, CCR2, CD163, CD200, CD36, CD40, CD48, CD55, CD9, CDC25A, CDC25B, CDCA4, CDH2, CDKN1A, CEBPD, CFB, CFI, CGA, CHAC1, CHST15, CLIC5, CLIP3,
CLTB, CNN3, COA3, COG5, COL4A1, COL4A2, CPNE1, CRABP1, CREB3L2, CRYAB, CST3, CSTA, CSTB, CTSC, CTSF, CUEDC2, CXCL1, CYP27B1, DDB2, DDR2, DDX17, DHCR24, DHCR7, DHX40, DKC1,
DKK1, DKK3, DLD, DNAJA3, DNAJC7, DOCK4, DPT, DTL, DUSP4, DUSP5, DUSP6, EBP, EFEMP1, ELK3, ENC1, ENPP1, ENPP2, EPAS1, EPHB2, EPHX1, ERAP2, ERBB2, ERBB3, ETV5, EVI2A,
EXO1, F2RL1, FABP6, FAM110B, FAM3C, FAS, FBXO11, FCER1A, FDXR, FEZ1, FEZ2, FGF13, FGF9, FGFR1, FKBP10, FKBP1B, FN1, FOSL1, FOXC1, FXYD5, GABPB1, GAL, GALC, GAP43, GATA3,
GATM, GEM, GGH, GJA1, GNA11, GNAS, GPM6B, GPR37, GPX2, GRAMD1C, GRB14, GREB1, GSDME, GSTK1, GUCY1A1, GUSBP3, H1-0, H2AC25, H2AC6, H2BC12L, H2BC5, HBB, HBEGF, HCFC1R1, HES1,
HK1, HLA-DPA1, HLA-DRA, HMGB2, HMGCS1, HMOX1, HSP90AA1, HSPA1A, HSPA2, HTR2B, ID4, IDI1, IER3, IFI6, IFT20, IFT57, IGFBP3, IGFBP5, IGFBP6, IGFBP7, IGHA1, IGL, IL17RB, INHBA, INSIG1,
IRAK1, ITGA8, ITPR3, IVNS1ABP, JAG1, JCHAIN, JMJD6, KAT2B, KCTD5, KDM3A, KIF14, KLF2, KLHL21, KRT17, KRT18, KRT5, KRT6B, LAMB2, LAMC2, LAMP1, LDLR, LGALS4, LMNA, LPAR6, LPIN1,
LPL, MAB21L1, MAB21L2, MAFF, MAGEA3, MAGED2, MAOA, MAP2K3, MAP2K6, MARCKSL1, MBP, MCCC2, MCFD2, MCM10, MDFIC, MDK, MEF2C, MEIS1, MFAP5, MFHAS1, MGLL, MICAL2, MICB, MINDY1, MMP1,
MMP2, MMP7, MMP9, MOK, MPP1, MPPED2, MSMO1, MTSS1, MVP, MYCL, MYO5C, NBPF10, NDUFB5, NECTIN3, NEFL, NEFM, NELL2, NES, NFIB, NIPSNAP1, NMU, NRCAM, NRN1, NSDHL, NSG1,
NT5E, NUAK1, NXN, OLFML2A, ORAI3, OTUB1, OXTR, PAK1, PARP12, PARP2, PCNA, PCSK1, PDE4A, PDGFD, PDZRN3, PEX2, PFN2, PGAP1, PGC, PHLDA2, PIR, PLA2G7, PLAU, PLAUR, PLCB1,
PLEKHM1, PLP1, PLS1, PLSCR3, PMEPA1, PNMA2, PNRC1, PODXL, POLR2I, POLR3K, PPAT, PPIC, PPIG, PPM1D, PPM1H, PPP1R3D, PPP2R3C, PRAME, PRDX1, PRDX2, PRKD1, PRSS23, PSME1, PTGER2, PTGS1,
PTN, PTPN12, PTPN3, PTPRC, PTPRE, PTPRZ1, PUF60, PUS7, PXDN, QKI, RAB20, RAB5C, RAD51C, RARRES2, RBM38, RCBTB2, RELN, RGS3, RHOBTB3, RNASET2, RNF167, RPL37A, RREB1, RRS1, RTN1,
RTN4, S100A12, S100A2, S100A4, S100B, SACS, SALL1, SAT1, SCAND1, SCGB1D2, SCYL3, SDHC, SEC63, SEMA4C, SEPTIN10, SEPTIN6, SESN1, SFN, SFRP4, SGCB, SH2B3, SH3BGRL, SH3YL1, SHB, SIK1,
SKAP2, SKIC8, SLC16A4, SLC1A4, SLC20A1, SLC25A37, SLC29A1, SLC35F2, SLC46A3, SLC67A1, SLPI, SMAD7, SMARCA2, SOAT1, SOWAHC, SOX2, SOX9, SPAG1, SPEN, SPHK1, SPON2, SPP1, SPRY4, SPTBN1, SQLE,
SRP72, ST3GAL5, ST6GALNAC2, STARD7, STEAP3, STK26, STON1, STX1A, SUV39H1, SYT11, TACC2, TADA3, TAF10, TBC1D8, TBX2, TCF7L2, TCL1A, TFF1, TFF3, TFPI2, TGFA, TGFBR2, TGFBR3, TGM2, THBS3,
THOC2, THTPA, THY1, TJP2, TKT, TLR4, TM4SF1, TMEM106C, TMEM97, TMT1A, TNFAIP3, TNIK, TOB1, TOX, TOX3, TP53I3, TP53TG1, TPBG, TPD52L1, TRIM22, TRIP13, TSC22D1, TSPAN13, TSPAN31, TSPAN6,
TTC39A, TUBB2B, TXNDC9, TYMS, UAP1, UBE2E1, UCP2, VCAN, WLS, WNT5B, WT1, YTHDF1, YWHAZ, ZBED1, ZBTB10, ZMAT3, ZNF226, ZNF331
